Organism: Homo sapiens
Source: Enrichr library LINCS L1000 Chem Pert
Set type: genes differentially expressed after treatment with a drug or compound
Resource: https://clue.io/

Up-regulated or higher (111):
A4GALT, ABCB4, ACKR4, AHCYL2, AKAP17A, AKR1C2, ALDOB, ANGEL2, APBB2, APIP, ARHGAP28, ARRB2, ARSD, ATP2B2, ATXN2L, AVEN, BBIP1, BHMT2, BIRC2, BNIP3, BRCA1, BTD, C6orf120, C9orf40, CA12,
CA5BP1, CCDC144A, CCKBR, CCNA1, CCNA2, CD8B, CDKN2A, CDO1, CLEC4A, CNOT3, CNOT8, COCH, COL18A1, COL1A1, COL4A3, COPS7B, CRH, CRISP1, CSAD, CTNNA1, CUL4B, CYP2A7, DCLK1, DDX52, DHRS12,
DMTN, DNAH3, DNASE1L3, DNMT3L, DRD1, DST, DUSP1, ECPAS, EHD2, ETV2, F7, FBXO24, FRS2, GALNT3, GNAI2, GNAI3, GTF2H3, H2AX, HADHA, HBS1L, HERC6, HS2ST1, HSPH1, IFI44L, IGFBP1,
IL1R1, KCNQ1, KIAA0319L, KLHL26, KLK13, MAP3K4, MCOLN1, MELK, MMP1, MPIG6B, NABP2, NAXD, NEU2, NFIB, NMRK1, NOLC1, NPM1, NRG1, P4HTM, PAGR1, PATJ, PDE4A, PLS1, POU3F2, PTGES,
RAB3GAP2, RASA1, RETREG2, RNH1, TFCP2, THAP12, VCAM1, XK, ZNF821, ZNF862, ZNF91

Down-regulated or lower (96):
ACSBG1, ACTR2, ADAM28, AIMP2, ALDH3A2, ALDOB, ALX3, AMACR, ANKRD12, AOX1, APOBR, ARHGAP25, ARHGEF17, ARHGEF7, ARID5B, ARIH2, ARTN, ASGR1, ASMT, ATP6V1C1, B3GALT1, BAHCC1, BBIP1, BCR, BMP1,
BMP6, BTG3, CALM1, CALML5, CASKIN2, CASP3, CCNF, CD207, CD81, CDHR1, CDK5RAP3, CDK9, CDKN1C, CEP43, CGGBP1, CLN3, CREB1, CSPG5, CTRL, DAXX, DCAF6, DMAC2L, EIF1AX, ELF5, EMC7,
EP300, EPRS1, ERAP1, ERGIC3, ERLIN1, FBXO11, FDFT1, FHL2, FOXD2, GAPDH, GHITM, GNPDA1, GPAA1, HLA-DMA, ITFG2, JMJD6, KCND3, LIPA, LOC1720, LYRM1, MAPKAPK2, METTL4, MOG, NOC2L, NOSIP,
NUSAP1, P2RY13, PCM1, PGRMC1, PHKB, PRKAR1B, PRR15L, PUS7L, RAC2, RFX5, RPAP1, SGF29, SH3BP5, TIMM9, TMCO1, TMEM258, TRIO, TSPAN4, TUBB6, USP14, XBP1

Set: CPC012 A549 6H-vorinostat-10.0
